Gene list: Mediated Microrna Arm-Imbalance Gastric GSE133629 4
Species: Homo sapiens
Database: Enrichr library RNAseq Automatic GEO Signatures Human
Study: GSE133629
Set type: genes differentially expressed between conditions of a GEO RNA-seq study

Up-regulated or higher (250):
RP11-974F13.5, TMEM39B, REP15, KRT16, RTEL1-TNFRSF6B, TNFSF15, ABCB9, RP11-468E2.2, CPLANE2, MYZAP, MDH1B, BAK1, SETD1A, SYP, GUSBP4, MILR1, STX16-NPEPL1, AP003419.11, GPR3, NHERF2, CCL5, FAM241B, ZNG1C, NKX2-5, RIMBP3B,
AC005154.7, NUTM2A, PACSIN2, RAC2, PMF1-BGLAP, RNF144B, MYH15, TLX3, GDPD5, SPRY4, COL6A2, S100A9, SERINC2, TSPAN1, VGF, ENC1, SIRT6, HLA-DOB, RP11-564D11.3, RP11-834C11.7, TM4SF19-DYNLT2B, SHLD1, FAHD2CP, HOMER3, TMED1,
HIRA, ARHGAP19-SLIT1, ZSCAN12P1, ENG, H2AC18, SPDYE1, PADI3, RP11-343C2.11, ABHD11, CASP14, CD274, AREG, BORCS8-MEF2B, LYN, TREM1, MMP1, TTLL11, WDR83, RP11-1415C14.3, HAS3, FOSL1, H2BC20P, PDE9A, GOLGA7B, CREB3L1,
HELZ2, RP11-15H20.8, TRPM2, RHOD, ARHGEF28, FAM131C, ARNT2, MAGIX, GPR39, SPECC1L-ADORA2A, EPHB3, GJB5, TFEB, ABLIM3, APBB3, CLDN1, SLC35E4, PLK3, ZNF581, ULBP3, HOXA4, SLAMF9, P2RY11, AC004967.7, ZNF185,
TMEM63A, PLD6, AC241377.1, SERPINE3, AC092651.1, H2AC15, RP4-613B23.5, RAB3A, H2BC21, MAP1S, RP11-861E21.3, TTLL13, RDH16, MMP14, KLHL26, PRAF2, EBI3, AHNAK, DNAAF3, CH507-9B2.1, CCDC107, CH17-431G21.1, PSD, LSM12P1, ARTN,
AC108463.2, H2BC18, CD163L1, SEMA7A, ATP6V0D1, CEMIP, CARD19, ITGB4, TBC1D3D, RP11-134F2.8, FAM86MP, CAMK1, KLRC2, KLRC3, LLNLR-271C9.1, FCHO1, SENP3-EIF4A1, SLC27A4, SLC16A5, SNPH, BAIAP2L2, CTD-2583A14.10, STX1A, RPL39L, SLC9A5,
GAS6, LIF, MFSD2A, FAM156B, AC011330.5, KRT8P12, DENND6B, APC2, AJM1, RP11-474G23.1, LYL1, COL6A1, NGFR, TBC1D25, AC090945.1, ANTXR2, POMGNT2, PDE2A, B9D2, LCP1, ZNF34, OSBP2, TGM2, FBXL8, PSCA,
FAM20C, SHROOM1, ACTG2, SAMD10, ERFE, SLC45A3, ECM1, DGKQ, RASSF5, RIPK4, AC069282.6, GJB3, CERS1, CXCR6, SAXO4, B3GNT3, RP11-529K1.3, ANPEP, GCDH, BCAN, PRDX3P1, CCR10, SLC19A1, AOX1, COL13A1,
AC007899.3, UPK3BL1, GBX2, EFNB1, NUTM2E, AC255361.1, UTS2, POC1B-GALNT4, PHETA1, ATF5, KCNK5, RP11-544M22.13, CPTP, AC008522.1, TERT, SOX7, ARL16, CSF1, CDH5, RP11-235E17.2, CFAP57, PRH1-PRR4, RP1-315G1.1, CTD-3214H19.4, ARMC5,
ZG16B, NPIPB11, ATXN7L2, MT1G, SMIM3, KPTN, IL4R, FABP5P7, METTL27, EVPL, GTF2H2C, PRKD2, RP11-368J21.3, H2BP2, TUBB2A, SIPA1, ARHGDIB, GPSM1, CIDECP1, JOSD2, ABHD14A-ACY1, AOX2P, SPNS2, FAM180A, AC096949.1

Down-regulated or lower (250):
LLNLF-187D8.1, RNF212, ASB14, MNS1, MTCO1P12, BBOF1, POLD2, ADH5, ALKAL2, ARAP2, FILIP1, EIF4A3, MRLN, BP-2189O9.2, PRDM14, PAK6, AC013264.1, EVI2B, TMPRSS11B, SYN3, RBPMS2, NTS, IRF5, RP11-602M11.4, SYCP2,
EML5, OLFM1, SPARCL1, CP, COL3A1, ZPBP2, RP11-411B6.6, TAFA2, CTSO, C4orf33, NSRP1P1, ZNF177, APLP1, GGNBP2, FOLR1, RP11-814E24.3, KLRA1P, HRG, TRPC4, BMF, SUGCT, PRUNE2, CTNNA2, DLEC1, GSG1,
ANKRD20A8P, IFITM10, GNB1, AC026348.1, SLC15A1, CNN1, SLC25A41, SLC22A3, GPR151, SH3BP5, CARF, LRRC2, AC159540.14, SCOC, SAMD11, CABCOCO1, ABC14-864958H18.2, RP11-26J3.4, EBF1, KRCC1, MAP2, RPL7L1P10, CH507-42P11.8, BCORP1, TMEM217,
ANKRD30BP2, TYRP1, RP11-574F21.3, TMEM25, PCDHA10, OR7E94P, RNF222, SOX11, DCAF4L1, PRSS8, UBE2F-SCLY, CD74, ZFP37, EXOC3L4, RPL7P21, LRRC37A16P, LNX1, LMAN1L, FAM153A, CYP2U1, KLHL13, RBMX, PRRX1, VEPH1, CEP170P1,
CCT6B, H2BC11, PARD3B, HDAC9, SRRM4, TP73, C4B_2, DNAH6, C8orf44-SGK3, SRSF3, KCNRG, MYT1L, TTC39A, EPS15P1, CCDC28A-AS1, GDF5-AS1, SEPTIN3, CLPTM1L, COL4A4, NANOS3, KLK2, TJP3, PRSS56, TM6SF1, ANGPT2,
TMEM52B, TAS2R14, CTC-295J13.3, OTOGL, CTC-303L1.1, CTD-3105H18.18, SMARCA2, GABRQ, ST8SIA4, LRRCC1, KCNJ2, SNAI2, ENTREP1, RDM1, GCSHP5, RP11-709A23.2, PSMD10P1, FSBP, ZFHX3, FGL1, MAGEB10, RP11-213G2.1, ANKRD18EP, ZNF492, HHIPL2,
KLRC4-KLRK1, IL2RB, AC110615.1, UBB, VIL1, RP11-608O8.2, LUM, LRMDA, BCL11A, SMIM19, PDE6B, GALNT4, BTBD8, HHIPL1, CCDC198, RIMS3, TRIM56, LAMP3, SLC8A3, TBC1D3I, PRG4, PDE4D, NCCRP1, DNAJA2, EMCN,
COX6C, AC241585.1, PCDHGB4, SLC6A4, GOLGA6L5P, CELF4, REDIC1, KLRC4, CBX3P2, MICAL2, IGFBP5, COPZ2, TUBA1A, NPIPA7, SCARA5, DPPA4, AK5, CAMK4, CACNG2, CABP7, RP11-1212A22.4, INSYN2A, LRRC19, ADGRD1, PLA2G3,
AC092881.1, BP-21264C1.1, SLC2A4, OAZ1, SRI, FOXQ1, TSLP, H4C14, CMYA5, PKP4, EBLN2, GALNT15, FAIM2, LINC00674, AC068533.7, GPR78, SLX1B, UNC79, TNFSF10, STON1, SYNJ2BP-COX16, SLC60A1, AC006486.9, PLA2G2D, SOX2,
AC000095.12, ACTC1, COL15A1, C5, THEMIS2, LGSN, SCN9A, NPB, AC006042.8, SHROOM2, NMI, TP53INP1, PPIAL4G, TPI1, INIP, RIC3, ATAD3A, LRRC70, GALNTL6, FAAH2, POU2F3, NOL8, CCDC191, ANGPTL7, RHBG
